Organism: Homo sapiens
Source: Enrichr library RummaGEO DrugPerturbations 2025
Set type: genes differentially expressed after treatment with a drug or compound
Resource: https://rummageo.com/

Up-regulated or higher (1205):
NLRX1, PINK1, BACH2, AHNAK, MOB2, RHBDD2, JAK1, RNF138, SLAMF6, TUBB2A, HSPD1, ACAD10, ABCC1, RPLP2, TMEM263, RPL23, ALG1L2, CLK3, RPS8, JARID2, HOMER2, ENSA, NUDT9, EDC3, FGD3,
CD59, RSBN1, ATF5, TNIP1, RACK1, RPLP1, RPL4, RPL10A, GPT2, PRRG4, FBXO32, L1CAM, HSP90AB1, HSPE1, DEPP1, HMGB2, SECISBP2L, H1-10, DBT, PEG10, HBP1, RPS10, RSRP1, STK40, SUSD3,
PJA2, NDFIP1, PPID, HDAC5, YIPF1, CDS2, OGFOD3, CDC42EP4, FAM167A, DYNC1H1, HSPA4L, LONP1, MTMR3, DNMT3B, GPATCH8, FBXL20, CXCR4, SLC44A2, NBR1, NPLOC4, RAMP1, MAP1LC3B2, ZNF101, PLCXD2, CDIP1,
COX4I1, PDCD4, ACTMAP, PPM1H, LITAF, SORT1, TRPM2, PDK4, PUM1, SEMA4B, RPL30, DEDD2, SRPK2, CENPF, KDM5D, RPL18A, WDR45, SCN3A, KDM5A, SRSF5, RTN3, RNF187, BORCS8-MEF2B, DNAJB4, JUN,
ERC1, CHST2, SNTB1, CAMK2G, CDC25B, CLMB, KLHL26, ALOX5AP, NUCB1, COTL1, RPL23A, HSPA6, AMFR, AZIN1, TM6SF1, CHTOP, RASA3, SFTPA2, PGPEP1, BCAP31, ICAM3, MOGAT3, NDRG1, RPL15, ELOVL5,
LTBP1, RETREG3, SUN2, GABARAPL1, BSDC1, TSPYL2, STAG2, LONP2, CASP1, STIP1, GTPBP1, CASTOR2, ACER2, ARMC7, VWA5A, FBXL14, DUSP12, TUBA1A, PNRC1, BMF, ELMO2, SESN2, CARD14, NKIRAS2, PLEKHG1,
DIP2B, RIMS3, FBXO31, GADD45A, PLAAT4, TOM1, ADD3, ZKSCAN1, TSC22D3, WHRN, HNRNPA1, GAB2, KCTD11, TALDO1, PPP1R9B, CENPC, UCP2, ACOX1, PIK3IP1, PRDX1, BEND4, PLA2G2D, ST13, ARL6IP1, SPOCK2,
RPS14, CEMIP, HSPA1A, MRPL10, P2RX7, CKS2, CYTH1, TGIF1, MVB12B, ASCC1, MAP1B, BCL11B, ADAM17, GRHPR, TCEA1, CACFD1, TMEM268, RAB2B, AFF4, NUAK2, HRK, EBF1, PHYH, WDR83OS, TIMP2,
PTPN1, DECR2, SERF2, KIF14, RPL3, FECH, VCPIP1, AP2B1, TRIB2, ASB1, NR1H2, COQ8A, WDR11, SLC43A1, APBB2, UBE2H, CCDC141, METAP1, NEURL1B, VCP, TAPT1, ZNF776, VAMP4, PIGU, DCAF7,
GFM2, TMCC2, PTGES3, PGF, HSPA1B, C16orf54, EIF3L, RANBP3, RPL18, PARP15, IGF2R, VEZT, HAX1, MOGAT1, CCDC117, RPS28, SGSM3, RPL5, RGPD1, KCTD10, BMP3, YPEL1, MICB, USP30, OSBPL2,
ATP2C1, DOK2, TEAD2, PTPRE, NUCKS1, SAMTOR, TACC1, EIF5, TAGAP, PGK1, HIPK2, SELENOW, RBM47, SERPINH1, RNF185, SKI, SLC24A1, PRDM15, SLC9A7, SLC7A5, ERN2, PLEKHM3, EIF2AK4, HSD17B11, BRD1,
PNMA1, BAZ2A, KDM5C, RNF41, OAZ1, ANAPC16, DBN1, ST3GAL5, YWHAG, TMEM87A, TNFRSF14, BRF2, DHTKD1, SARS1, MPZ, SEMA4D, ARL6IP5, AIFM2, CARS1, GLG1, CSGALNACT1, KANSL1L, PXDN, CTTN, DYRK1B,
ISG20, RHOH, LRP5, SHMT2, ALS2, GTF3C3, PAIP2, ZNF627, ABLIM1, BCAT1, MUL1, SARAF, ELMO1, ENTPD4, SP2, CASS4, PWWP3A, BTN3A3, ATP6V1G1, DIPK1B, EAPP, RFPL2, AGA, MSI2, MACO1,
ACTR3C, EIF4B, RPS7, NXT2, MTCH1, SORBS1, CELSR1, UBE4B, FAM217B, ATP6V0A1, PELI2, RUBCNL, SRGN, ZNF106, TXN2, MBOAT7, PCGF5, RNF216, CYFIP1, PISD, TCTN1, THEMIS2, SIDT1, ICOSLG, BTN1A1,
TRIM2, SYNRG, ALDH2, KLHL25, MINDY1, SERINC1, ALDH6A1, AREL1, EIF3F, AGO4, GOLT1A, XBP1, CDK19, BIN1, ABCD4, NCSTN, GIGYF2, SCAMP2, ZFR, TMEM120A, PRKAR1A, HMOX1, NAA16, RPL13A, SEL1L,
RPS6KA2, LGMN, SLFN12, FTH1, CPNE2, HACD4, KCNN4, TMED5, CLN3, SLC38A1, NADK, UBXN6, RPL32, RANGAP1, TMEM127, RBM38, SLC6A9, NF1, CEP126, TRAF6, AHCYL1, DAND5, RRM2B, HSPB1, ULBP3,
DCP1A, RPL31, MS4A1, MS4A6A, SNX29, HMG20A, UBR1, TPRG1L, CLCN3, ARHGAP18, SH3BP4, POLDIP3, GKAP1, DDIT4, PKP2, BLOC1S6, HPCAL1, DGCR2, NECAP2, VRK3, RHOBTB2, RPSA, DNMBP, C17orf67, WBP1L,
SLC43A2, ZSCAN26, APOL1, CREB3L2, SNX30, H1-2, LPIN2, NIPSNAP1, HLA-C, TMEM255A, RPS16, STAT5A, RPLP0, KIF3C, TPD52, LRIG1, UBE2F, ABLIM2, PHACTR1, EXOC5, HELZ, DCAF5, RAB37, ACSM3, METTL16,
TNRC6B, HEBP2, GNPTAB, ABHD4, CDK12, FTL, TXNIP, ITM2B, OTUD5, ULK1, DHRS7, CHST15, VIPAS39, PSKH1, SORL1, ACOT7, FAM219A, MTHFR, ANXA7, SOD1, TMT1A, ZKSCAN8, JUND, FCRL3, RPL12,
ALDH9A1, AARS1, ZNF211, LGALS1, CDK6, MARS1, PIK3CA, N4BP2L1, ZNF212, XPOT, PRKD2, RASGRP1, AKAP9, CLASP1, AACS, PSEN1, SPNS3, KREMEN1, ARL8A, IFNGR2, PNPLA8, JUP, DCAF12, USPL1, OTULIN,
COL9A2, IFT56, CHD3, RPL37, PPP1R15A, TNPO3, NUDC, TSPYL1, PCMTD1, ARHGEF7, PARP11, MMAB, USP11, DNAJC7, RFFL, CNDP2, TM9SF4, TSPYL4, TOX4, PLIN3, ST6GAL1, ERN1, PARVB, ALDH5A1, UBXN7,
ATF6, SLC39A9, RUBCN, NCOA3, RTL6, RPS23, TAF7, SYF2, EXT2, ACBD3, GLMP, RPS6, HCK, SH3BP2, RGS2, HLA-A, ATXN7L3B, GNS, JCHAIN, UBR4, EEF1D, RALB, WARS1, PACS1, CCSAP,
TRIM4, SPINDOC, UMAD1, DPYSL2, TBL1X, RPL29, TCF12, DNAL4, NUMB, ITPR1, RPS5, RBM3, MXD4, PRKACB, HSPA8, MRPL13, RPL37A, GAMT, SSH2, BCL2L1, SAMD9, TMEM140, MLLT11, PBXIP1, SRD5A1,
PRDX5, METTL21A, DENND5A, DNAJB2, CCPG1, CCR7, FAM43A, B4GALNT1, BAG2, DNAJA1, AP3S2, TMEM101, LRRC61, KAT2A, CANT1, HSPH1, CAMK4, NRDE2, PRKCZ, CPPED1, SUPT7L, TTC5, RBM23, CCDC186, ATP6V1A,
AHSA1, HAGH, NUDT4, MTPN, DMD, FLT1, PLEKHB2, RIN3, VEZF1, TRIM22, CLIP2, ACD, TRAM2, NKRF, KCNN3, TNKS, ATP2B4, ZNF490, RPL19, CSNK1G1, ZNF395, PLA2G15, RHBDD1, FAM117A, RPL11,
TRIB3, ARPIN-AP3S2, LAX1, HNRNPH2, SOS2, KDM3B, RMND5A, ZBTB38, CCDC28A, CREBZF, ARHGDIB, SPRING1, TOMM34, PANX2, LOC102724560, TOM1L2, CD84, JAK3, P4HA2, RPL7A, MAP3K11, SNX3, B3GNT7, HIKESHI, GLYAT,
SPAG5, CIPC, SERINC5, UBFD1, UFL1, MAP1LC3B, ATL1, OS9, LRIF1, IARS1, DYNC1LI2, ARPP21, CHORDC1, PGM2L1, UNKL, RSRC2, IGBP1, HMGCL, ARHGAP21, OSBPL3, BNIP3L, CYTH3, MTSS2, RNF13, UBL7,
LMAN2L, ITGB1, RPS15, SCARB2, SYNM, SYTL1, SLC44A1, CLCN6, MED21, MAFG, VPS4B, GRK2, RPS19, CDC50A, GNAS, CCT3, GLCCI1, VPS18, ZFAND2A, SFI1, MYORG, PEX19, ANKMY2, INPP5B, PITPNM2,
WIPF2, PSMD10, IER5L, LHPP, IRF4, NFATC3, EFR3A, HMCES, LGALS8, MEF2B, MOB3A, EPCAM, BTG2, KLHL24, ACADS, SPATS2L, STARD5, GAS7, CRYZ, BRD8, CALCOCO2, IRF8, USP20, TSEN15, BLTP1,
MARCHF6, PRG2, TFDP2, RORA, GABPB1, XYLT1, MIB1, BTG1, HEXA, WDFY1, ITM2C, MAP2K6, NACC2, ATPSCKMT, KLHL12, SLC5A3, PLOD1, CD5, CTSD, APH1B, RAB11FIP1, TNFRSF17, PRKCSH, FZR1, DOCK11,
NATD1, SMIM29, UBC, SLU7, APOL6, NADSYN1, S1PR4, TBC1D9, BAG3, ZKSCAN5, PDCL, DCTN4, TRMT112, HSPA1L, SH3BP5L, ZBTB21, ENC1, YPEL5, NUDCD3, CILK1, P4HA1, HSBP1, TOMM20, ADTRP, RNF169,
MAP2K5, IL10RB, TMOD3, LDLRAD4, TPT1, PCBD1, NCOA2, NOSIP, WWP2, MED13L, UTRN, YIPF3, TP53, ING4, CRTAC1, INPP5F, CHST11, LEF1, STAT2, FCGBP, SCPEP1, BMP7, RPS2, RPS4X, RPS27,
CHMP1B, TMBIM6, GPR107, CCNB1IP1, TSHZ1, ZER1, SH3KBP1, YPEL2, ZNF436, MXD1, RPS11, FCRLA, TRAFD1, LAMC3, ARHGEF6, MINPP1, CYSLTR1, KDM3A, SMARCA2, HPRT1, DAB2IP, ARAP1, WIPI2, DUSP22, ZC3HAV1,
CCNG1, COL9A3, NUB1, TACR1, MCU, NLRP7, EEF1A1, EPG5, RPS3, SGPL1, LASP1, CFLAR, RXRA, C1D, FUCA1, MXD3, GHITM, DAGLB, APOL2, ZFYVE1, TMX4, DGKD, CYB5R1, BDKRB2, TRPM4,
IP6K2, PHTF1, CLSTN1, MSRB1, CLK4, TRIM26, IL2RA, SQOR, NAXD, EFCAB14, SCML4, CD44, TKTL1, RAB21, BANF1, BST2, DGAT2, CCNG2, CRNKL1, GUCD1, TYW3, PCDHB11, PSMD7, ARHGEF16, PI4K2A,
ARHGAP27, ATG9A, WDTC1, SDCBP, APLP2, EARS2, MARCHF8, TPM1, ZNF24, SLC8B1, ENGASE, EEF2, SHC1, HSPA9, IL3RA, CTDSP2, PPFIBP2, KANSL1, CD27, ATG4A, MTSS1, PEX11B, NOTCH1, IFT38, PRR11,
MORF4L2, CREB5, TPD52L2, XKR8, ZCCHC24, RIPOR2, YPEL3, MVP, ANKRD42, GPATCH2L, HDHD2, RPTOR, KDM4A, DNAJB6, ARID4B, EIF3E, PCYT1A, TGFBR1, CHD6, S100PBP, GALNT2, CKS1B, NAALADL1, ZMYND8, PHGDH,
ATP6V1H, RBM39, MAN1A1, IL16, KIF1A, PDPR, PNRC2, CCDC154, SESN3, FAM199X, ITFG2, MYLIP, CD38, FCMR, CCDC32, SELL, GOLPH3L, FHIP2A, DHX8, GPBP1, FXR1, SLC3A2, YIPF2, PHF8, SQSTM1,
CCT4, SPSB3, RGS1, NOP53, STK10, SCAMP5, AKAP13, SEPSECS, SEMA6C, PDE4B, RASGRP3, NPPC, PCDH9, ABCG1, RPL9, TEN1, ILF3, GOLGB1, IL10RA, SCN4A, MRPL18, RBM33, SEL1L3, NIPAL3, RPL8,
CCNB2, SERINC3, UNC119B, PARVG, SNAP23, HSD17B4, ATP6V1E1, RABGAP1L, TMPRSS3, BICD2, DCP2, DFFA, USP4, PRMT2, UBR2, TSPAN14, LCN10, PPP2R5C, IL17RA, LYN, CYP39A1, RAPGEF2, ISY1-RAB43, MARF1, EPDR1,
MBNL2, BCL2L13, PRRC2B, FURIN, ATG13, TP53INP1, ASS1, COBLL1, PPM1K, TCP1, DNAJA4, FZD6, TNFSF14, ATOSA, ELAPOR1, DELE1, SLC7A11, SLC25A6, FBXO7, ADGRE5, PLEKHA2, PREX1, SLC7A8, CCNDBP1, GNG7,
TTBK2, FOXN3, LANCL1, EXTL3, SUGT1, RCSD1, KLC4, CCDC191, RASSF3, RBMS1, PPM1M, BRIP1, TANK, TLR1, TNFRSF13C, CYLD, EEF1G, UMODL1, EWSR1, WNT16, ERCC2, MYRF, MRPS6, CYTH2, NPC2,
COPA, ZKSCAN4, ABTB1, NT5C, MPG, LAPTM5, COLEC11, CREBRF, CSNK1E, ST14, SNX18, MYLK, HIBCH, CLEC2D, SGSH, MICOS10-NBL1, LEMD3, IER5, VPS39, VOPP1, PCIF1, H6PD, HLA-B, TENT5C, PTPRG,
ATP6V1D, RAB3GAP1, RPS9, ALDH1L2, JMJD6, ASPM, CASP4, UBB, RTP4, WASHC5, TAOK3, GSE1, HSPA4, SLC12A7, BANK1, TAF8, SH3BP5, MOXD1, KLHL6, AGPAT4, CHCHD10, BCL2, PTOV1, COL1A1, ATF7IP,
PLOD3, DAZAP2, SERPINB1, RAB5B, TWF2, SFXN3, FKBP4, RAB39B, ZC3H13, QARS1, JOSD1, AGPAT3, TPX2, BCL2L11, C6orf89, MOB1A, IL6ST, PTPRA, ARF1, DNAJB1, ANXA11, ADCY7, ETS1, TOLLIP, ABHD3,
N4BP2L2, KCNJ18, TMEM65, CARD16, EEPD1, ATG2A, PRPF6, CACYBP, HP1BP3, CCDC127, MRFAP1, TMEM59, IST1, UBALD2, ELFN2, MKRN1, RNFT2, SMIM7, RPL6, NDUFB8, TANC2, RAB3D, ERGIC3, NFE2L1, CKAP2,
CDC42SE2, UBQLN1, CEP120, ASNS, MKNK2, SMAD1, RHOF, WDR26, SACK1D, RC3H2, TRANK1, PECAM1, PSAT1, KANK2, POU2F1, NGRN, DUSP3, ZIM3, RPS20, EIF4EBP1, RNF103-CHMP3, CMTM7, TNFAIP8, WBP2, PCTP,
RAB36, GNA12, PCK2, RSF1, CDIPT, SYNE2, SERHL2, APPL2, TXLNA, MTA3, ATRX, IRF2, BRD3OS, TCP11L2, RANBP10, RETREG2, FBXW4, SYK, RPL7, PKNOX1, RPS18, GRAP2, SIDT2, SYNE1, MAD1L1,
UBE2B, OGA, RB1CC1, WDFY4, ERGIC1

Down-regulated or lower (1279):
AATF, ABCC4, ABCD1, ABCE1, ABCF2, ABCF2-H2BK1, ABHD6, ACAA2, ACACA, ACADM, ACER3, ACLY, ACOD1, ACSL5, ACTG1, ACTN4, ACTR3, ADAM19, ADCY8, ADD2, ADGRG5, ADISSP, ADRM1, ADSL, ADSS2,
AEN, AFG3L2, AFMID, AGAP3, AGPAT5, AHCTF1, AHNAK2, AIFM1, AIMP2, AK2, AK4, AK8, AKAP1, AKAP11, AKAP8, AKT1, ALDH18A1, ALDH1B1, ALG12, ALG5, ALG8, ALKBH2, ALMS1, ALYREF, AMPD2,
ANAPC1, ANAPC2, ANAPC5, ANAPC7, ANKLE1, ANKRD27, ANKRD33B, ANP32A, APBB1IP, APEX1, APOBEC3G, ARHGAP17, ARHGDIA, ARHGEF1, ARHGEF2, ARL3, ARL6IP6, ARMC6, ASCC3, ATAD2, ATAD3A, ATAD3B, ATAD5, ATE1, ATF4,
ATG101, ATG3, ATIC, ATL2, ATP13A3, ATP1A4, ATP1B3, ATP2A2, ATP5F1B, ATP6V0B, ATP6V1C2, AUNIP, AUP1, B4GALT2, BAHCC1, BARD1, BAZ1A, BCCIP, BCL11A, BCS1L, BHLHE40, BIRC3, BIRC6, BLM, BLTP2,
BMP2K, BMS1, BOP1, BRCA1, BRCA2, BRCC3, BRI3BP, BRIX1, BTK, BUD23, BYSL, BZW2, C11orf24, C1QBP, C4orf46, C8orf33, CABLES1, CABLES2, CALM1, CALR, CAMKK2, CAND1, CANX, CAPRIN1, CARMIL2,
CARNMT1, CARS2, CASP8AP2, CBFA2T3, CBX2, CBX5, CCDC138, CCDC50, CCDC86, CCND1, CCNE1, CCNE2, CCNQ, CD151, CD180, CD320, CD72, CD74, CDC20, CDC25A, CDC45, CDC6, CDC7, CDCA4, CDCA5,
CDCA7, CDCA7L, CDK2, CDK4, CDT1, CDV3, CEBPZ, CEBPZOS, CELSR2, CENPI, CENPU, CENPX, CEP192, CEP78, CEP85, CERS2, CHAF1A, CHAF1B, CHCHD4, CHD1, CHD4, CHEK1, CHEK2, CHRAC1, CHSY1,
CIITA, CIP2A, CISD3, CLIC1, CLN6, CLOCK, CLPTM1L, CLSPN, CLUH, CMC4, CNOT11, CNOT9, COA4, COA7, COASY, COLGALT1, COMMD3-BMI1, COPS3, COPS6, CORO1A, CORO1C, CPSF2, CPSF6, CRELD2, CRLS1,
CSE1L, CSK, CSNK2B, CSTF3, CTNNAL1, CTPS1, CTSC, CTU2, CUL1, CUL4A, CUTC, CXXC1, CYB5A, CYCS, CYP51A1, DAD1, DARS2, DAXX, DBF4, DCAF13, DCAF17, DCLRE1B, DCTPP1, DDB1, DDI2,
DDIAS, DDX1, DDX10, DDX11, DDX17, DDX18, DDX19A, DDX20, DDX39A, DDX39B, DDX3X, DDX41, DDX46, DDX5, DDX55, DDX56, DEK, DENND4A, DENND5B, DGCR8, DGKH, DHCR24, DHCR7, DHFR, DHODH,
DHX15, DHX33, DHX37, DHX9, DIAPH1, DIMT1, DIPK1A, DKC1, DLAT, DNA2, DNAAF2, DNAAF5, DNAJA3, DNAJB11, DNAJB9, DNAJC10, DNAJC2, DNAJC3, DNAJC5, DNAJC9, DNM2, DNMT1, DOCK7, DONSON, DPEP2,
DPH2, DPH5, DPY19L1, DSCC1, DTL, DTX1, DUSP7, DUT, DVL1, E2F1, E2F2, E2F3, E2F4, E2F8, EBNA1BP2, ECHS1, EDC4, EEF1AKMT4, EEF1E1, EEF2KMT, EFTUD2, EGLN2, EHD4, EHMT2, EI24,
EIF1AX, EIF2B1, EIF2B3, EIF2B4, EIF2S1, EIF2S2, EIF2S3, EIF3A, EIF3B, EIF3D, EIF3J, EIF3M, EIF4A1, EIF4EBP2, EIF4G1, EIF4G2, EIF5AL1, EIF5B, ELAC2, ELAVL1, ELOVL1, ELOVL2, ELP5, EMG1, EML4,
EMP3, ENDOD1, ENO1, ENOPH1, ENTPD1, ENTR1, ERLIN1, ERVK3-1, ESF1, ESPNL, ESYT2, ETF1, EXO1, EXOSC2, EXOSC4, EXOSC9, EZH2, FABP5, FADS2, FAF1, FAM111B, FAM120A, FAM135A, FAM156B, FAM222A,
FAM81A, FANCE, FANCI, FANCL, FAR1, FAR2, FARP1, FARSA, FARSB, FASN, FASTKD3, FASTKD4, FBL, FBLN1, FBRSL1, FBXO41, FCHSD2, FDPS, FEN1, FERMT3, FHOD1, FIGNL1, FKBP5, FLAD1, FLII,
FMNL1, FOXN2, FSD1L, FTSJ1, FTSJ3, GAR1, GART, GBE1, GCSH, GDF11, GDI2, GEMIN4, GEMIN5, GEMIN6, GEN1, GFM1, GGA2, GGCT, GINS1, GINS2, GINS4, GLO1, GLRX3, GLS2, GM2A,
GMNN, GMPPB, GMPS, GNL1, GNL2, GNL3, GNPAT, GNPDA1, GNPNAT1, GOLIM4, GOT2, GPATCH11, GPATCH4, GPR75, GPRIN1, GPS1, GRID1, GRIK3, GRINA, GRK3, GRPEL1, GRPEL2, GRWD1, GSPT1, GSR,
GTF2H1, GTF2H2, GTF2I, GTF3A, GTPBP3, GTPBP4, GUF1, GYG1, HAUS5, HAUS6, HAUS7, HDAC2, HDGF, HDHD5, HDLBP, HEATR1, HEATR3, HELLS, HERPUD1, HGH1, HIVEP1, HIVEP3, HLA-DMA, HLA-DMB, HLA-DOA,
HLA-DPA1, HLA-DQA1, HLA-DQA2, HLA-DQB2, HLA-DRA, HLA-DRB1, HLA-DRB3, HLTF, HM13, HMGA1, HMGCS1, HMOX2, HNRNPA3, HNRNPAB, HNRNPD, HNRNPDL, HNRNPF, HNRNPH1, HNRNPH3, HNRNPM, HOOK2, HPDL, HRAS, HSF1, HSP90B1,
HSPA14, HSPA5, HTRA2, HYOU1, IARS2, ICE1, ICMT, IDH2, IDH3A, IER2, IFI16, IFI30, IFIH1, IFNLR1, IFRD1, IFRD2, IGLL1, IKZF1, IL27RA, IL2RG, ILF2, ILKAP, IMP4, IMPDH1, INF2,
INTS13, INTS7, INTS8, IPO11, IPO13, IPO4, IPO5, IPO7, IPO9, IQGAP2, IQSEC1, IRAK1, ISG20L2, ISOC2, ITM2C, ITPRIPL1, IVNS1ABP, JAG2, JPT2, JTB, KARS1, KCNAB2, KDELR2, KDM1A, KDM1B,
KDM2B, KHDC4, KHSRP, KIAA0930, KIF13B, KLF13, KLF16, KLHL14, KLHL23, KPNB1, LAP3, LARP1, LARS1, LAS1L, LDHA, LDLR, LILRA4, LMNB1, LMNB2, LONRF1, LPCAT1, LPGAT1, LRFN4, LRIG1, LRP8,
LRR1, LRRC20, LRRC59, LRRC8C, LRWD1, LTB4R, LTV1, LUC7L3, LYAR, LYRM7, MACIR, MACROH2A1, MAD2L1, MAK16, MALT1, MANEAL, MANF, MAP4K1, MAPKAPK5, MARS2, MAST2, MASTL, MAT2A, MAZ, MBNL1,
MCCC2, MCM10, MCM3, MCM3AP, MCM4, MCM5, MCM6, MCM7, MCM8, MCMBP, MCOLN2, MCRIP2, MCUR1, MDN1, MED22, MEMO1, MEPCE, METAP1, METTL1, METTL13, MEX3D, MFNG, MIDEAS, MIDN, MIIP,
MINAR1, MIS12, MLEC, MLLT6, MLXIPL, MMACHC, MMS22L, MORC2, MRM1, MRPL12, MRPL14, MRPL15, MRPL17, MRPL20, MRPL24, MRPL3, MRPL37, MRPL4, MRPL52, MRPS16, MRPS26, MRPS34, MRTO4, MSH2, MSH6,
MSL1, MSMO1, MSTO1, MTA1, MTCH2, MTDH, MTERF3, MTFP1, MTHFD1, MTMR12, MTMR4, MTPAP, MTRR, MUSK, MYB, MYBBP1A, MYBL2, MYO19, MYO1E, MYO5A, N4BP3, NAA10, NAA15, NAA25, NAA50,
NAB2, NAE1, NAGK, NAMPT, NANP, NANS, NASP, NAT10, NBEAL2, NCAPG, NCAPG2, NCBP1, NCLN, NCOA5, NDC1, NECTIN1, NEK1, NEK6, NELFCD, NEMP1, NFE2L3, NFKB1, NFKB2, NFKBIA, NFKBIE,
NIBAN3, NIFK, NIP7, NLN, NME1, NME4, NOB1, NOC2L, NOC3L, NOL10, NOL11, NOL6, NOL7, NOLC1, NOMO1, NOMO2, NONO, NOP14, NOP16, NOP56, NOTCH2, NPM1, NPR2, NPTX1, NRDC,
NRM, NRROS, NSD2, NSUN2, NSUN5, NT5DC3, NTHL1, NUDCD1, NUFIP1, NUP107, NUP153, NUP155, NUP160, NUP188, NUP205, NUP42, NUP50, NUP58, NUP62, NUP85, NUP93, NUP98, NXF1, NXT1, OGDH,
OGFOD1, OGT, OLA1, ORAI1, OTUD4, P2RX5, P4HB, PA2G4, PABPC4, PABPN1, PAICS, PAK1IP1, PALB2, PALS2, PAQR8, PAXBP1, PAXIP1, PCF11, PCGF6, PCID2, PCNA, PCYT2, PDCD11, PDCD2, PDHA1,
PDIA3, PDIA4, PDIA6, PDS5A, PDSS1, PDXDC1, PDXP, PELP1, PER1, PER2, PES1, PFAS, PFN1, PGAM4, PGAM5, PGAP1, PGM2, PGP, PHF10, PHF13, PHF19, PHF5A, PIGW, PIK3AP1, PIK3C2A,
PINX1, PITRM1, PKM, PKN1, PLCB3, PLD4, PLD6, PLEC, PLEK, PLEKHO1, PLK4, PLPBP, PM20D2, PMM2, PMPCA, PMS1, PNO1, PNPT1, POGK, POLA1, POLA2, POLD1, POLD3, POLDIP2, POLE2,
POLE3, POLR1B, POLR1D, POLR1E, POLR1F, POLR1G, POLR2B, POLR3E, POLR3G, POLR3H, POLR3K, POLRMT, PON2, POP7, POTEF, POU2F2, PPA1, PPAN-P2RY11, PPARGC1B, PPIB, PPIF, PPM1G, PPP1CA, PPP1R14B, PPP5C,
PPP6R1, PPP6R3, PPRC1, PPTC7, PPY, PRDX4, PREB, PRELID1, PRIM1, PRKAR1B, PRKDC, PRMT1, PRMT2IP, PRMT5, PROSER1, PRPF19, PRPF4, PRPF8, PRPS2, PRR14L, PRXL2A, PRXL2B, PSMB8, PSMC3, PSMC3IP,
PSMC5, PSMD2, PSME2, PSME3, PSME4, PSMG1, PSPC1, PTBP1, PTDSS1, PTEN, PTGER4, PTMA, PTPN6, PUM3, PUS1, PUS7, PWP1, PWP2, PYDC1, QSER1, R3HDM1, RAB29, RABEPK, RABL6, RAD18,
RAD50, RAD51, RAD51C, RAI1, RANBP1, RANBP2, RASSF2, RB1, RBBP4, RBBP6, RBBP7, RBBP8, RBFA, RBL1, RBM14-RBM4, RBM15, RBM15B, RBMX, RCC1, RCL1, RFC3, RFC4, RFWD3, RFX5, RGS19,
RIBC2, RIC8B, RIOK1, RIOX1, RMI1, RNASEH1, RNASEH2A, RNASEH2B, RNF126, RNF138, RPF2, RPIA, RPN1, RPN2, RPRD1A, RPS6KA1, RPS6KA3, RPUSD1, RRM1, RRM2, RRP12, RRP15, RRP1B, RRP7A, RRP9,
RRS1, RSL1D1, RUVBL1, SACS, SAFB, SAFB2, SAMD1, SAMHD1, SAMM50, SAPCD2, SBF1, SCAF4, SCD, SCFD2, SCMH1, SCO2, SCRIB, SDF2L1, SDHAF3, SDHB, SEC11C, SEC14L2, SEC14L3, SEC23B, SEC31A,
SEC61A1, SEH1L, SELENOI, SENP3, SEPTIN2, SERBP1, SERPINA2, SET, SETD3, SETD6, SF1, SF3A3, SF3B2, SFPQ, SFXN1, SFXN2, SH2B2, SH2B3, SH3BP1, SH3D19, SHLD2, SIGMAR1, SIN3A, SKA3, SKIC3,
SKIL, SLC12A2, SLC12A4, SLC16A1, SLC19A1, SLC1A5, SLC20A1, SLC25A10, SLC25A13, SLC25A15, SLC25A17, SLC25A19, SLC25A21, SLC25A22, SLC25A32, SLC25A33, SLC25A39, SLC25A5, SLC27A4, SLC29A1, SLC31A1, SLC35B1, SLC35B2, SLC35F2, SLC36A4,
SLC38A1, SLC38A2, SLC38A5, SLC39A14, SLC39A4, SLC39A8, SLC43A3, SLC4A2, SLC50A1, SLC5A5, SLC5A6, SLC7A1, SLC7A6, SLCO4A1, SLF1, SLF2, SLFN11, SLTM, SMARCA4, SMARCA5, SMARCC1, SMARCD2, SMC1A, SMC3, SMC6,
SMCHD1, SMG1, SMPD4, SMYD5, SND1, SNRNP25, SNRNP40, SNRPA1, SNU13, SOAT2, SOCS4, SORD, SOX12, SPCS3, SPIB, SQLE, SREBF1, SRMS, SRP72, SRPK1, SRRT, SRSF1, SRSF10, SRSF2, SRSF7,
SSB, SSBP2, SSR3, SSRP1, SSU72, STARD7, STEAP3, STIL, STOML2, STS, STT3A, STT3B, SUPT16H, SUPT5H, SUPV3L1, SURF4, SUZ12, SYNCRIP, SYNGR2, TAF4B, TAF5L, TAF6, TAGLN2, TARS1, TASOR2,
TBCD, TBL3, TCERG1, TCF19, TCF7L1, TDG, TEDC2, TEF, TELO2, TENT4A, TET3, TEX10, TEX2, TEX261, TFAP4, TFB2M, TFDP1, TFRC, TGFB1, TGFBRAP1, THAP7, THOC1, THOC2, THOP1, THRA,
TIMELESS, TIMM21, TIMM44, TIMM50, TIPIN, TKT, TLCD1, TLNRD1, TMC8, TMED2, TMEM106C, TMEM109, TMEM131L, TMEM214, TMEM237, TMEM38B, TMEM62, TMEM70, TMPO, TMTC4, TMUB1, TMX2, TNFAIP3, TNPO1, TNPO2,
TOE1, TOMM40, TOPBP1, TP53BP2, TP53I11, TPI1, TPM3, TPM4, TPP2, TPRN, TRA2A, TRA2B, TRABD, TRAF4, TRAP1, TREX1, TRIM24, TRIM27, TRIM28, TRIP13, TRMT13, TRMT2A, TRMT6, TRMT61A, TRMU,
TRPM7, TSEN54, TSLIG3A, TSR1, TTC3, TTF2, TTLL12, TTLL4, TUBB, TUBB4B, TUBG1, TUFM, TUG1, TWNK, TXLNG, TXNDC5, TYMS, TYSND1, U2AF1, U2AF2, U2SURP, UAP1L1, UBA2, UBA3, UBA5,
UBA6, UBE2D2, UBE2G2, UBE2M, UBE3C, UBIAD1, UBL4A, UBQLN4, UBR5, UBR7, UBTF, UCHL5, UCK2, UGGT1, UHRF1, UMPS, UNC93B1, UNG, URB1, URB2, URI1, USO1, USP1, USP14, USP15,
USP18, USP24, USP32, USP34, USP36, USP37, USP39, USP48, USP7, UTP14A, UTP15, UTP18, UTP20, UTP25, UTP4, UTP6, UVRAG, UXT, VARS1, VAV1, VAV2, VAV3, VDAC1, VEGFB, VIM,
VKORC1L1, VPREB3, VPS4A, VPS72, VRK1, WDHD1, WDR1, WDR12, WDR3, WDR33, WDR36, WDR4, WDR43, WDR46, WDR5, WDR74, WDR75, WDR76, WDR77, WEE1, WNT10A, XPO1, XPO4, XPO5, XPO6,
XRCC2, XRCC3, XRCC5, XRCC6, XRN2, YWHAE, YWHAH, YWHAQ, ZBED1, ZBED4, ZBTB2, ZDHHC16, ZFP36L1, ZMIZ1, ZMIZ2, ZMYND19, ZNF232, ZNF296, ZNF367, ZNF480, ZNF587B, ZNF598, ZNF638, ZNF639, ZNF672,
ZNRF3, ZRANB2, ZWILCH, ZWINT

Gene set: GSE116810 2 V 3 SELINEXOR HUMAN
Study: GSE116810
